# BRD-K28307902_Flutamide_CL34_6.0_h_28.96_um

Organism: Homo sapiens
Source: Harmonizome dataset LINCS L1000 CMAP Signatures of Differentially Expressed Genes for Small Molecules
Set type: small molecule perturbation
Association: gene-small molecule associations by differential expression of gene following small molecule perturbation
Measurement: gene expression by L1000 assay

Increased expression (78):
1060P11.3, ACTC1, AUTS2, C6orf62, CALB1, CAP2, CAV1, CCND2, CFD, CILP, CLC, COL1A2, CPA3, EFHD1, ENPP2, FABP4, FHOD3, GABBR2, GATA3, GDPD5, GNAI1, GPM6B, GPNMB, H1-2, H2AZ2,
HILPDA, HOMER3, IDO1, IGFBP5, IGFBP7, KCNJ2, KRT19, LGALS3, LGR5, MAFF, MEF2C, MEIS2, MME, MMP12, MYBL1, NBL1, NR1H2, NUDT9, PACSIN3, PDE4B, PDE8B, PDGFRL, PDLIM3, PEG10, PEX11A,
PKIA, PLIN2, PLPP3, PRKAR2B, PTPRD, RARRES1, S100A8, S100A9, S100P, SCD5, SLC2A3, SLC4A4, SPARCL1, SRGN, ST3GAL5, STAR, SULF1, TES, TF, TFAP2A, TGIF1, TLK2, TM6SF1, TPM4, TPMT,
UGP2, VLDLR, ZNF91

Decreased expression (53):
ABCF3 ADGRE5 AK1 ARFIP2 BAZ1A CCNA2 CCND1 CDA CDC25A CEACAM5 CFTR CXCL1 CXCL14 EI24 EXOSC4 FUT8 GCNT3 GNAS GPX3 GRWD1 HMGCS1 IL13RA2 INSIG1 KEAP1 LAMB3
LDLR LUC7L3 ME1 MYH10 NDUFB1 NDUFS8 OXA1L PARP2 PI3 PLAC8 PLEKHM1 PLK1 PNKP PPIG PRDX2 PRDX4 PROM1 SC5D SCD SCG5 SLC39A4 SLC7A11 TFF3 TNFRSF10B TNIP1
TOP1 TSPAN3 TSPAN8
